# Perturb_3016_KD_SNHG1_SRP313438

Organism: Homo sapiens
Source: Harmonizome dataset PerturbAtlas Signatures of Differentially Expressed Genes for Gene Perturbations
Set type: gene perturbation
Association: gene-gene perturbation associations by differential expression of gene A following perturbation of gene B
Measurement: gene expression by RNA-seq

KD perturbation targeting SNHG1 in carboplatin resistance retinoblastoma cell line Weri-RB1/CRP cell line (Study accession: SRP313438) (PerturbAtlas)

Increased expression (100):
FGF2, CAD, SNAP25, TOB1, TFPI2, HEXIM1, EPHX1, HIF1A, MUC5B, LRRC59, TUBB4B, CXCL5, MKI67, TACC2, HACD3, STEAP2, FNDC3A, TTC5, GRIN2D, C1S, CDKN1A, MAGED1, TNS4, HPGD, CCL5,
MCM7, MRC2, CCND1, CCND3, HSPA4, GOT2, STMN1, ELOVL5, ZC3HAV1, AHCYL2, GRAMD1B, CNTN1, FURIN, PSME3, MCM4, MYRF, IDH1, COL7A1, COL4A2, SMOC1, NAMPT, CLIP2, ADGRG1, MARS1, VCAN,
CALM1, ANKRD52, SLC4A7, AKR1B1, RANGAP1, CBX6, USB1, FASN, HSPG2, LCN2, DNAJC10, MYO15B, FANCI, STIP1, PDK4, GHITM, PCNA, ACACA, HLA-A, SLC25A39, GPC1, ALDH3A1, CALU, RAB27B, PCNX3,
PSMD2, MEGF8, SAE1, ANXA1, PYGB, GCN1, KIF1C, PSAT1, NOLC1, ALDH1A1, RCN2, WARS1, IRF2BPL, PAPPA, PLAU, TXNIP, AKR1B10, OGDH, RPA1, SIGMAR1, MUC5AC, KPNA2, TMPO, PAQR5, RRM2B

Decreased expression (100):
- TBC1D22A (TBC1 domain family member 22A)
- EPC1 (enhancer of polycomb 1)
- ATXN1 (ataxin 1)
- PKD1L2 (polycystin 1 like 2 (gene/pseudogene))
- MUC1 (mucin 1, cell surface associated)
- PLAGL1 (PLAG1 like zinc finger 1)
- SLC6A8 (solute carrier family 6 member 8)
- MIMS1 (mitochondrial inner membrane structural 1)
- IL4I1 (interleukin 4 induced 1)
- LOX (lysyl oxidase)
- PIGA (phosphatidylinositol glycan anchor biosynthesis class A)
- EPC2 (enhancer of polycomb 2)
- ATG14 (autophagy related 14)
- MATR3 (matrin 3)
- PER2 (period circadian regulator 2)
- WDR54 (WD repeat domain 54)
- CA9 (carbonic anhydrase 9)
- TNFAIP6 (TNF alpha induced protein 6)
- RBM7 (RNA binding motif protein 7)
- ALPK2 (alpha kinase 2)
- LBH (LBH regulator of Wnt signaling pathway)
- CACNA1B (calcium voltage-gated channel subunit alpha1 B)
- CCN2 (cellular communication network factor 2)
- AGTPBP1 (ATP/GTP binding carboxypeptidase 1)
- SEC61G (SEC61 translocon subunit gamma)
- NKX3-1 (NK3 homeobox 1)
- KAT6B (lysine acetyltransferase 6B)
- KDM4C (lysine demethylase 4C)
- THBS1 (thrombospondin 1)
- HSPA6 (heat shock protein family A (Hsp70) member 6)
- TMEM47 (transmembrane protein 47)
- MNMIP1 (manchette microtubule inner protein 1)
- DUSP8 (dual specificity phosphatase 8)
- PLEKHA2 (pleckstrin homology domain containing A2)
- PHF11 (PHD finger protein 11)
- GBP2 (guanylate binding protein 2)
- INSIG2 (insulin induced gene 2)
- OPN3 (opsin 3)
- ITPR1 (inositol 1,4,5-trisphosphate receptor type 1)
- AZI2 (5-azacytidine induced 2)
- SECTM1 (secreted and transmembrane 1)
- IDO1 (indoleamine 2,3-dioxygenase 1)
- SIM2 (SIM bHLH transcription factor 2)
- TLR3 (toll like receptor 3)
- MOB3A (MOB kinase activator 3A)
- RSRP1 (arginine and serine rich protein 1)
- NR0B1 (nuclear receptor subfamily 0 group B member 1)
- BARX1 (BARX homeobox 1)
- SPAG4 (sperm associated antigen 4)
- LOC128125822 (uncharacterized LOC128125822)
- UPK1A (uroplakin 1A)
- SLC45A1 (solute carrier family 45 member 1)
- DRD1 (dopamine receptor D1)
- C11orf96 (chromosome 11 open reading frame 96)
- DAPK3 (death associated protein kinase 3)
- EDN2 (endothelin 2)
- SAMTOR (S-adenosylmethionine sensor upstream of mTORC1)
- ZNF703 (zinc finger protein 703)
- RAB40C (RAB40C, member RAS oncogene family)
- RFX1 (regulatory factor X1)
- GAL3ST1 (galactose-3-O-sulfotransferase 1)
- SIAH2 (siah E3 ubiquitin protein ligase 2)
- SIAH1 (siah E3 ubiquitin protein ligase 1)
- PLA1A (phospholipase A1 member A)
- FOXN3 (forkhead box N3)
- PPP1R13L (protein phosphatase 1 regulatory subunit 13 like)
- PPFIA4 (PPFI scaffold protein A4)
- RIMKLA (ribosomal modification protein rimK like family member A)
- ATP10A (ATPase phospholipid transporting 10A (putative))
- DOCK7 (dedicator of cytokinesis 7)
- THEMIS2 (thymocyte selection associated family member 2)
- GADD45B (growth arrest and DNA damage inducible beta)
- FBXO46 (F-box protein 46)
- TGFB1I1 (transforming growth factor beta 1 induced transcript 1)
- C8orf58 (chromosome 8 open reading frame 58)
- CLK4 (CDC like kinase 4)
- TET2 (tet methylcytosine dioxygenase 2)
- ZFX (zinc finger protein X-linked)
- EYA2 (EYA transcriptional coactivator and phosphatase 2)
- TMEM184A (transmembrane protein 184A)
- NOCT (nocturnin)
- POFUT4 (protein O-fucosyltransferase 4)
- PRDM1 (PR/SET domain 1)
- DPYSL4 (dihydropyrimidinase like 4)
- CHML (CHM like Rab escort protein)
- BMP6 (bone morphogenetic protein 6)
- CLEC2B (C-type lectin domain family 2 member B)
- NLRP6 (NLR family pyrin domain containing 6)
- IL18BP (interleukin 18 binding protein)
- HSF4 (heat shock transcription factor 4)
- ROR1 (ROR family WNT receptor 1)
- FOSB (FosB proto-oncogene, AP-1 transcription factor subunit)
- IL1RAP (interleukin 1 receptor accessory protein)
- TBC1D25 (TBC1 domain family member 25)
- KCTD11 (potassium channel tetramerization domain containing 11)
- PRKAR1B (protein kinase cAMP-dependent type I regulatory subunit beta)
- TMEM45A (transmembrane protein 45A)
- DNAJB2 (DnaJ heat shock protein family (Hsp40) member B2)
- POU5F1 (POU class 5 homeobox 1)
- RASSF7 (Ras association domain family member 7)
